Set: Discovery cnv stage sample regions, PMC4740744 (Table1)
Species: Homo sapiens
Database: Enrichr library Table Mining of CRISPR Studies
Study: PMC4740744
Set type: hits from tables of published CRISPR screens

Genes (23):
- ADAM6 (ADAM metallopeptidase domain 6 (pseudogene))
- ANKRD18DP (ankyrin repeat domain 18D, pseudogene)
- ANKRD20A12P (ankyrin repeat domain 20 family member A12, pseudogene)
- CASC15 (cancer susceptibility 15)
- CCDC85A (coiled-coil domain containing 85A)
- GSTT1 (glutathione S-transferase theta 1)
- GSTT2 (glutathione S-transferase theta 2 (gene/pseudogene))
- HSF2BP (heat shock transcription factor 2 binding protein)
- IGLL5 (immunoglobulin lambda like polypeptide 5)
- KCNIP1 (potassium voltage-gated channel interacting protein 1)
- LINC00226 (long independently transcribed non-coding RNA 226)
- LTBP1 (latent transforming growth factor beta binding protein 1)
- MIR650 (microRNA 650)
- NXN (nucleoredoxin)
- PADI4 (peptidyl arginine deiminase 4)
- PCBP3 (poly(rC) binding protein 3)
- PRAMEF14 (PRAME family member 14)
- PRAMEF3
- PRSS1 (serine protease 1)
- PRSS3P2 (PRSS3 pseudogene 2)
- TPO (thyroid peroxidase)
- TTC34 (tetratricopeptide repeat domain 34)
- ZNF623 (zinc finger protein 623)
